# berberine-1778

Organism: Homo sapiens
Source: Harmonizome dataset CMAP Signatures of Differentially Expressed Genes for Small Molecules
Set type: small molecule perturbation
Association: gene-small molecule associations by differential expression of gene following small molecule perturbation
Measurement: gene expression by microarray

Increased expression (100):
- ABHD2 (abhydrolase domain containing 2, acylglycerol lipase)
- ACAP1 (ArfGAP with coiled-coil, ankyrin repeat and PH domains 1)
- ADCYAP1 (adenylate cyclase activating polypeptide 1)
- APOBEC3C (apolipoprotein B mRNA editing enzyme catalytic subunit 3C)
- APOC1 (apolipoprotein C1)
- ARHGAP35 (Rho GTPase activating protein 35)
- ARMC7 (armadillo repeat containing 7)
- ARR3 (arrestin 3)
- ARVCF (ARVCF delta catenin family member)
- ASB13 (ankyrin repeat and SOCS box containing 13)
- BICC1 (BicC family RNA binding protein 1)
- C6 (complement C6)
- CEACAM3 (CEA cell adhesion molecule 3)
- COL7A1 (collagen type VII alpha 1 chain)
- COL8A2 (collagen type VIII alpha 2 chain)
- COL9A2 (collagen type IX alpha 2 chain)
- CRCP (CGRP receptor component)
- CREB3 (cAMP responsive element binding protein 3)
- CUX1 (cut like homeobox 1)
- DAB2 (DAB adaptor protein 2)
- DEF8 (differentially expressed in FDCP 8 homolog)
- DNAJC4 (DnaJ heat shock protein family (Hsp40) member C4)
- DST (dystonin)
- DYSF (dysferlin)
- EPM2A (EPM2A glucan phosphatase, laforin)
- FLOT1 (flotillin 1)
- GADD45GIP1 (GADD45G interacting protein 1)
- GLRA2 (glycine receptor alpha 2)
- GNB1L (G protein subunit beta 1 like)
- H2BC10 (H2B clustered histone 10)
- HIGD1B (HIG1 hypoxia inducible domain family member 1B)
- HPN (hepsin)
- IRS2 (insulin receptor substrate 2)
- ITGA10 (integrin subunit alpha 10)
- ITGB5 (integrin subunit beta 5)
- ITPR3 (inositol 1,4,5-trisphosphate receptor type 3)
- JUP (junction plakoglobin)
- KDM5C (lysine demethylase 5C)
- LDAF1 (lipid droplet assembly factor 1)
- LPAR3 (lysophosphatidic acid receptor 3)
- LSM14B (LSM family member 14B)
- LTB4R (leukotriene B4 receptor)
- LY6G6C (lymphocyte antigen 6 family member G6C)
- MAML3 (mastermind like transcriptional coactivator 3)
- MAPK8IP2 (mitogen-activated protein kinase 8 interacting protein 2)
- MCM3AP (minichromosome maintenance complex component 3 associated protein)
- MIIP (migration and invasion inhibitory protein)
- MPV17 (mitochondrial inner membrane protein MPV17)
- MTMR3 (myotubularin related protein 3)
- NCOA3 (nuclear receptor coactivator 3)
- NR6A1 (nuclear receptor subfamily 6 group A member 1)
- OR10J1 (olfactory receptor family 10 subfamily J member 1)
- OR2C1 (olfactory receptor family 2 subfamily C member 1)
- OR2S2 (olfactory receptor family 2 subfamily S member 2)
- OSBPL3 (oxysterol binding protein like 3)
- PADI1 (peptidyl arginine deiminase 1)
- PCOTH (prostate and testis expressed opposite C1QTNF9B and MIPEP)
- PCYT1B (phosphate cytidylyltransferase 1B, choline)
- PDK2 (pyruvate dehydrogenase kinase 2)
- PICK1 (protein interacting with PRKCA 1)
- PIPOX (pipecolic acid and sarcosine oxidase)
- PLA2G6 (phospholipase A2 group VI)
- PLTP (phospholipid transfer protein)
- PRR4 (proline rich 4)
- PRRG2 (proline rich and Gla domain 2)
- PSG4 (pregnancy specific beta-1-glycoprotein 4)
- PSG6 (pregnancy specific beta-1-glycoprotein 6)
- PSMD9 (proteasome 26S subunit, non-ATPase 9)
- PTGDS (prostaglandin D2 synthase)
- RAMP3 (receptor activity modifying protein 3)
- RANBP3 (RAN binding protein 3)
- RGS12 (regulator of G protein signaling 12)
- RNASE1 (ribonuclease A family member 1, pancreatic)
- RND3 (Rho family GTPase 3)
- RUNDC3A (RUN domain containing 3A)
- SARDH (sarcosine dehydrogenase)
- SDC1 (syndecan 1)
- SGTA (small glutamine rich tetratricopeptide repeat co-chaperone alpha)
- SIRT3 (sirtuin 3)
- SKAP1 (src kinase associated phosphoprotein 1)
- SLC22A14 (solute carrier family 22 member 14)
- SMUG1 (single-strand-selective monofunctional uracil-DNA glycosylase 1)
- SRSF1 (serine and arginine rich splicing factor 1)
- TAF1 (TATA-box binding protein associated factor 1)
- TCAF1 (TRPM8 channel associated factor 1)
- TCL1A (TCL1 family AKT coactivator A)
- TERT (telomerase reverse transcriptase)
- TFAP4 (transcription factor AP-4)
- TLR4 (toll like receptor 4)
- TMED1 (transmembrane p24 trafficking protein 1)
- TMEM259 (transmembrane protein 259)
- TMT1A (thiol methyltransferase 1A)
- TPD52L1 (TPD52 like 1)
- TRIM16 (tripartite motif containing 16)
- TRPS1 (transcriptional repressor GATA binding 1)
- TYMP (thymidine phosphorylase)
- ZNF142 (zinc finger protein 142)
- ZNF419 (zinc finger protein 419)
- ZNF609 (zinc finger protein 609)
- ZNF688 (zinc finger protein 688)

Decreased expression (100):
- ABT1 (activator of basal transcription 1)
- ACAP2 (ArfGAP with coiled-coil, ankyrin repeat and PH domains 2)
- ACSL4 (acyl-CoA synthetase long chain family member 4)
- ADAT1 (adenosine deaminase tRNA specific 1)
- ADM (adrenomedullin)
- AGO3 (argonaute RISC catalytic component 3)
- ANKRA2 (ankyrin repeat family A member 2)
- ANKRD11 (ankyrin repeat domain 11)
- ANKZF1 (ankyrin repeat and zinc finger peptidyl tRNA hydrolase 1)
- ASNSD1 (asparagine synthetase domain containing 1)
- ATAD2 (ATPase family AAA domain containing 2)
- ATXN2 (ataxin 2)
- C11ORF48
- C11orf68 (chromosome 11 open reading frame 68)
- C3 (complement C3)
- CASZ1 (castor zinc finger 1)
- CD302 (CD302 molecule)
- CD82 (CD82 molecule)
- CDK2AP1 (cyclin dependent kinase 2 associated protein 1)
- CENPQ (centromere protein Q)
- CEP170B (centrosomal protein 170B)
- CISH (cytokine inducible SH2 containing protein)
- CNP (2',3'-cyclic nucleotide 3' phosphodiesterase)
- COPS4 (COP9 signalosome subunit 4)
- CSGALNACT2 (chondroitin sulfate N-acetylgalactosaminyltransferase 2)
- DDB1 (damage specific DNA binding protein 1)
- DENND1B (DENN domain containing 1B)
- DENND4A (DENN domain containing 4A)
- DYNC1I2 (dynein cytoplasmic 1 intermediate chain 2)
- DYNC1LI1 (dynein cytoplasmic 1 light intermediate chain 1)
- ENTREP3 (endosomal transmembrane epsin interactor 3)
- ERBIN (erbb2 interacting protein)
- GBE1 (1,4-alpha-glucan branching enzyme 1)
- GMCL1 (germ cell-less 1, spermatogenesis associated)
- GPATCH2 (G-patch domain containing 2)
- GSTM2 (glutathione S-transferase mu 2)
- HACD2 (3-hydroxyacyl-CoA dehydratase 2)
- HLTF (helicase like transcription factor)
- IPCEF1 (interaction protein for cytohesin exchange factors 1)
- KIAA0753 (KIAA0753)
- LBR (lamin B receptor)
- LIN7C (lin-7 cell polarity scaffold C)
- LINC00339 (long independently transcribed non-coding RNA 339)
- LOC100272216
- LOC642236
- MAPKAP1 (MAPK associated protein 1)
- MAVS (mitochondrial antiviral signaling protein)
- MLF2 (myeloid leukemia factor 2)
- MNAT1 (MNAT1 component of CDK activating kinase)
- MTMR6 (myotubularin related protein 6)
- NCAPH (non-SMC condensin I complex subunit H)
- NIT1 (nitrilase 1)
- NUBP2 (NUBP iron-sulfur cluster assembly factor 2, cytosolic)
- PCMTD2 (protein-L-isoaspartate (D-aspartate) O-methyltransferase domain containing 2)
- PCNA (proliferating cell nuclear antigen)
- PCNP (PEST proteolytic signal containing nuclear protein)
- PIGK (phosphatidylinositol glycan anchor biosynthesis class K)
- PPIP5K2 (diphosphoinositol pentakisphosphate kinase 2)
- PRRC1 (proline rich coiled-coil 1)
- PSTPIP1 (proline-serine-threonine phosphatase interacting protein 1)
- RAB11FIP1 (RAB11 family interacting protein 1)
- RAB5B (RAB5B, member RAS oncogene family)
- RAF1 (Raf-1 proto-oncogene, serine/threonine kinase)
- RFWD3 (ring finger and WD repeat domain 3)
- RNF111 (ring finger protein 111)
- RPRD1A (regulation of nuclear pre-mRNA domain containing 1A)
- RRN3 (RNA polymerase I transcription factor RRN3)
- RSRC1 (arginine and serine rich coiled-coil 1)
- SLC12A9 (solute carrier family 12 member 9)
- SLC25A40 (solute carrier family 25 member 40)
- SLC50A1 (solute carrier family 50 member 1)
- SNAPC1 (small nuclear RNA activating complex polypeptide 1)
- SPON2 (spondin 2)
- SS18L1 (SS18L1 subunit of BAF chromatin remodeling complex)
- STAM (signal transducing adaptor molecule)
- STRA13
- STXBP3 (syntaxin binding protein 3)
- TIMCC (TIM double twin CX3C motif chaperone)
- TIPRL (TOR signaling pathway regulator)
- TMA7 (translation machinery associated 7 homolog)
- TMBIM4 (transmembrane BAX inhibitor motif containing 4)
- TMEM106B (transmembrane protein 106B)
- TMEM135 (transmembrane protein 135)
- TMEM14A (transmembrane protein 14A)
- TOMM22 (translocase of outer mitochondrial membrane 22)
- TOP2B (DNA topoisomerase II beta)
- TPCN1 (two pore segment channel 1)
- TRNAU1AP (tRNA selenocysteine 1 associated protein 1)
- TSPYL4 (TSPY like 4)
- TTBK2 (tau tubulin kinase 2)
- UBAC1 (UBA domain containing 1)
- UBR7 (ubiquitin protein ligase E3 component n-recognin 7)
- UGGT2 (UDP-glucose glycoprotein glucosyltransferase 2)
- VPS52 (VPS52 subunit of GARP complex)
- WASF2 (WASP family member 2)
- WDR11 (WD repeat domain 11)
- WDR82 (WD repeat domain 82)
- YTHDF2 (YTH N6-methyladenosine RNA binding protein F2)
- ZFYVE16 (zinc finger FYVE-type containing 16)
- ZNF426 (zinc finger protein 426)
